# Leptin DB05098 mouse GSE3293 sample 3592

Organism: Mus musculus
Source: Enrichr library Drug Perturbations from GEO
Set type: genes differentially expressed after treatment with a drug or compound
Resource: http://www.ncbi.nlm.nih.gov/geo/

Up-regulated or higher (247):
Acot1, Acot3, Agxt, Ahsg, Akr1c6, Alb, Alcam, Alox5ap, Ang, Apoa1, Apoa5, Apoe, Apof, Apom, Apon, Aqp1, Arg1, Arhgdib, Atf5, AW112010, B2m, BC052688, BC089597, BC094435, Bgn,
C1qa, C1qc, C1s1, C3, C4b, C8a, Cbr1, Cbr3, Cckar, Ccl21a, Ccl8, Cd14, Cd24a, Cd52, Cd5l, Cd74, Cebpa, Cep85, Ces1c, Ces2a, Ces3b, Cfh, Chil3, Chil4, Clu,
Col3a1, Col6a2, Coxfa4l3, Cps1, Csad, Csf1r, Ctss, Cxcl5, Cyba, Cyp1a2, Cyp2c54, Cyp2c68, Cyp3a11, Cyp4a10, Cyp4a14, Cyp7a1, Cyp8b1, Dcn, Ddx17, Dmbt1, Crp, Dpt, Eef1a1, Efemp1, Ehhadh, Eif4a2,
Eif4b, Elovl2, Fabp1, Fcgbp, Fetub, Fga, Fgl1, G0s2, Gabarapl1, Gabrp, Gas6, Gm10335, Gm12191, Gm12481, GM19558, Gm7536, Golm1, Gsto1, H2-Aa, H2-Ab1, H2-Eb1, H2-T11-ps, Hamp, Hmgcs2, Hp,
Hpx, Hsd3b7, Hsp90b1, Hspa1b, Ifitm3, Igfbp1, Igfbp2, Igfbp7, Igha, Ighg1, Ighm, Igkv6-23, Igkv8-30, Igkv9-120, Iglc2, Iglc3, Iglv1, Iigp1, Inhca, Itih4, Itm2c, Jchain, Kdelr2, Klhl9, Lcn2,
Lgals9, LOC100048884, LOC433053, Ltf, Ly6d, Ly6e, Lyz1, Lyz2, Mat1a, Mgp, Morf4l1-ps1, Mpeg1, Mrc1, Psap, Muc1, Mug1, Mug3-ps, Mup10, Mup3, Mup7, Nat8f2, Neat1, Nfkbia, Nlrp6, Olfm4,
Onecut2, Pah, Pamr1, Paqr9, Pdcd4, Pdzk1ip1, Pglyrp1, Pigr, Plac8, Plet1, Plg, Plpp3, Pltp, Pon1, Postn, Prdx1, Prelp, Prom1, Ptma, Pzp2, Rbp1, Retnla, Rgn, Rnase4, Rnf128,
Rpl10, Rpl21, Rpl22, Rpl23a, Rpl26, Rpl27a, Rpl28, Rpl3, Rpl31-ps17, Rpl34, Rpl35a, Rpl39, Rpl41, Rpl5, Rpl9, Rplp1, Rplp2, Rps11, Rps16-ps2, Rps18, Rps18-ps6, Rps21, Rps23, Rps24, Rps27rt,
Rps28, Rps29, Rps3a1, Rps5, Rps6-ps4, Rps7, Rps9, S100a8, S100a9, S100g, Saa1, Saa2, Saa3, Scpep1, Selenop, Serpina1c, Serpina3n, Serpinf2, Sftpd, Spp1, Shisa5, Slc27a2, Spink4, Srgn, Srsf5,
Sult2a8, Tff2, Tff3, Tgm2, Tmem176a, Tmem176b, Tmsb4x, Tnip1, Tpt1, Ttr, Txnip, Tyrobp, Uba52, Ugt2b35, Vkorc1, Vnn1, Vtn, Wfdc21, Xbp1, Ypel3, Zfp36l1

Down-regulated or lower (353):
1200016E24RIK, 2200002D01Rik, 3930401B19Rik, Aadac, Abcb1a, Abcd3, Acaa2, Acad11, Acox1, Acsl5, Actg1, Actg2, Actn4, Actr3, Adh1, Adipoq, Agpat2, Ahcy, Ajuba, Akr1a1, Akr1c19, Akr1d1, Aldh1a1, Aldh1a7, Aldh1l1,
Aldob, Amy1, Angptl3, Anxa13, Anxa2, Anxa3, Apoa2, Apoa4, Apob, Apoc1, Apoc2, Apoc3, Apoc4, Aprt, Arpc2, Asah1, Asgr1, Aspa, Ass1, Atp1a1, Atp5f1a, Atp5f1b, Atp5mc3, Atp5mk, Azgp1,
Bkgd, Bmyc, Bnip3, C1qbp, C9, Ca2, Calm1, Calm2, Cav1, Ccn2, Ccnd1, Cct2, Cct6a, Cdkn1a, Cers2, Cfl1, Chpt1, Cidea, Cidec, Cirbp, Cisd1, Cldn7, Cmpk1, Cnbp, Cnih1,
Cnn1, Col4a1, Coro2a, Cox5a, Cox5b, Cox6b1, Cox6c, Cox7a2, Coxfa4, Crip1, Csrp1, Cstb, Cyb5b, Cyc1, Cyp2a12, Cyp2a5, Cyp2b13, Cyp2c29, Cyp2c50, Cyp2c65, Cyp2d10, Cyp2d26, Cyp2d9, Cyp2f2, Cyp3a25,
Cyp51, Cystm1, Dbi, Ddt, Degs2, Dgat2, Dmgdh, Dstn, Dusp1, E430024C06RIK, Echs1, Eci2, Efhd2, Egln2, Egr1, Eif1, Eif4a1, Eif5a, Emd, Eno1b, Enpep, Ephx1, Etfa, Ezr, F3,
Fabp4, Fasn, Fbp1, Fdps, Fkbp5, Fmo5, Fos, Fth1, Ftl1, Gapdh, Gc, Gchfr, Gclc, Gcsh, Glrx5, Glud1, Cycs, Gm10221, Gm10269, Gm13363, Gm14226, Gm16374, Gm3579, Gm4076, Gm5526,
Gm8225, Gm9790, Gnmt, Gpi1, Gpt2, Gpx1, Gpx4, Gsta1, Gsta2, Gsta3, Gsta4, Gstm1, Gstm2, Gstm3, Gstt1, Gstt3, Gstz1, H19, H2-Q10, Hadh, Hamp2, Hba-a1, Hbb-b1, Herpud1, Hmgcs1,
Hmgn1, Hmgn2-ps1, Hnrnpa3, Hnrnpab, Hprt1, Hsd17b10, Hsd17b12, Hspb1, Idh1, Idi1, Ifrd1, Inmt, Insig1, Insig2, Iscu, Khk, Krt18, Krt19, Krt7, Krt8, Lad1, Lamp1, Ldha, Leap2, Lgals1,
Lgals2, LOC100504348, LOC630855, Lpl, Lrg1, Lrrc59, Man2a1, MARC2, Mboat1, Mcm2, Mdh2, Mfsd2a, Mgam, Mgst3, Mmp7, Mpc1, Mpzl2, Msmo1, Msra, Mt1, Mt2, Muc17, Myl12a, Myl6, Myl9,
Ndufa8, Ndufb6, Ndufb7, Ndufs3, Ndufv2, Nipsnap1, Nme2, Myc, Nop58, Orm1, P4hb, Pacsin2, Pcbd1, Pcna, Pdcd6, Pebp1, Pex11a, Pfn1, Pgam1, Pgk1, Pgrmc1, Plin2, Plin4, Polr2l, Ppa1,
Ppia, Ppp1cc, Ppp1r3b, Prdx3, Prxl2a, Psmb4, Psmb5, Psmb7, Psmd14, Ptgr1, Pygl, Qdpr, Raet1a, Rbm3, Reep6, Reg1, Retreg1, Retsat, Rheb, Rida, Zfp36, Rnf149, Rpl17-ps10, Rpl32, Rpl38,
Rpl4, Rpl8, Rps19, Rps27l, Rps4l, Rrm2, S100a10, S100a6, Sar1b, Scd1, Scd2, Scnn1a, Sdhb, Selenbp1, Serpina3m, Serpinb1a, Serpinb6a, Serpinb6b, Sfxn1, Sgk1, Slc10a1, Slc25a10, Slc25a24, Slc25a47, Slc25a5,
Slc27a5, Slc2a2, Slc35g1, Slc37a4, Slc38a4, Slc4a4, Slco2a1, Snx7, Acat2, Sord, Sqle, St3gal4, St3gal5, Stard10, Stard4, Suclg2, Sult1c2, Sult1e1, Sult2a2, Taf9-ps, Tagln, Tbcb, Me1, Tcp1, Tdo2,
Thrsp, Timm23, Tkfc, Tkt, Tmbim6, Tmem41a, Tnfrsf12a, Tomm20, Tpm1, Tpm4, Tstd1, Ttc36, Ttpa, Tuba1b, Tubb2a, Ube2d3, Ugp2, Ugt2a3, Ugt2b34, Ugt2b36, Ugt3a2, Uqcr11, Vcp, Vdac1, Vdac2,
Wfdc2, Ywhaz, Zmpste24

Study: GSE3293
